# Acetohexamide_NCI-H1573

Organism: Homo sapiens
Source: Harmonizome dataset Tahoe Therapeutics Tahoe 100M Perturbation Atlas
Set type: drug perturbation
Association: gene-drug perturbation associations by differential expression of gene following drug perturbation
Measurement: gene expression by RNA-seq

Acetohexamide perturbation in NCI-H1573 cell line (Tahoe Therapeutics)

Increased expression (100):
TXNRD1, MT2A, EGFR, PDE4D, GRAMD1B, SLTM, OSMR, THSD4, CES1, AGO2, PHLDA1, MCTP1, ELL2, TBC1D22A, DOCK5, GPRC5A, RUNX1, CYP24A1, EFNA5, SEMA3C, ITGA2, NAMPT, LAMA4, SMYD3, MKI67,
SMAD3, ERO1A, SAMD4A, GCLC, TMTC2, LANCL2, FTH1, LRP1B, SIPA1L1, JMJD1C, LRBA, IMMP2L, PM20D1, STAT1, PITPNC1, DSCAM, TRAPPC9, SRGAP1, ZNF638, LGALS12, VPS13B, MGST1, GPHN, SLC7A11, RALGAPA2,
DTNA, ATP11A, EPAS1, EXT1, ETS1, CEMIP, NR3C1, MCL1, MYOF, BCAR3, CXCL8, SYAP1, USP34, NEDD4L, NPC1, ABL2, LOC112694756, TRIP12, SHANK2, RTN4, NABP1, LAMC2, ZBTB20, MT1X, DYNC1H1,
PHLDB2, DOCK1, ITGB1, MYH9, ARB2A, GPATCH2L, FOXP1, SCLT1, ERRFI1, PPFIA1, RALGAPA1, WDR26, LUC7L3, TNFAIP8, KIAA1328, BABAM2, TRIO, ITPR2, FAF1, ZNF292, NFKB1, LPP, KYNU, PRKCE, NIPBL

Decreased expression (100):
- TMSB10 (thymosin beta 10)
- PTMA (prothymosin alpha)
- HSP90B1 (heat shock protein 90 beta family member 1)
- ACTG1 (actin gamma 1)
- S100A10 (S100 calcium binding protein A10)
- CEACAM5 (CEA cell adhesion molecule 5)
- GAPDH (glyceraldehyde-3-phosphate dehydrogenase)
- TPT1 (tumor protein, translationally-controlled 1)
- NDRG1 (N-myc downstream regulated 1)
- HSPA5 (heat shock protein family A (Hsp70) member 5)
- ATP1B1 (ATPase Na+/K+ transporting subunit beta 1)
- KRT18 (keratin 18)
- EGR1 (early growth response 1)
- LDHA (lactate dehydrogenase A)
- GNPDA1 (glucosamine-6-phosphate deaminase 1)
- IFI6 (interferon alpha inducible protein 6)
- CST3 (cystatin C)
- WASF2 (WASP family member 2)
- RPS25 (ribosomal protein S25)
- PDIA3 (protein disulfide isomerase family A member 3)
- S100A6 (S100 calcium binding protein A6)
- AGR2 (anterior gradient 2, protein disulphide isomerase family member)
- ASPH (aspartate beta-hydroxylase)
- PDE8A (phosphodiesterase 8A)
- LMO7 (LIM domain 7)
- CALM1 (calmodulin 1)
- KRT7 (keratin 7)
- P4HB (prolyl 4-hydroxylase subunit beta)
- PKM (pyruvate kinase M1/2)
- SEC31A (SEC31 homolog A, COPII component)
- KRT19 (keratin 19)
- H1-0 (H1.0 linker histone)
- HDLBP (high density lipoprotein binding protein)
- HMGA1 (high mobility group AT-hook 1)
- PDIA6 (protein disulfide isomerase family A member 6)
- HLA-B (major histocompatibility complex, class I, B)
- HILPDA (hypoxia inducible lipid droplet associated)
- CEACAM6 (CEA cell adhesion molecule 6)
- GNAS (GNAS complex locus)
- PPIB (peptidylprolyl isomerase B)
- RPS24 (ribosomal protein S24)
- RPL35A (ribosomal protein L35a)
- FTL (ferritin light chain)
- RAB1A (RAB1A, member RAS oncogene family)
- MAP3K13 (mitogen-activated protein kinase kinase kinase 13)
- ANXA2 (annexin A2)
- POTEF (POTE ankyrin domain family member F)
- RPL31 (ribosomal protein L31)
- TPM4 (tropomyosin 4)
- IGFBP3 (insulin like growth factor binding protein 3)
- RBPJ (recombination signal binding protein for immunoglobulin kappa J region)
- ENO1 (enolase 1)
- BMP7 (bone morphogenetic protein 7)
- SCD (stearoyl-CoA desaturase)
- TMEM165 (transmembrane protein 165)
- CD163L1 (CD163 molecule like 1)
- HYOU1 (hypoxia up-regulated 1)
- ENO2 (enolase 2)
- TTC3 (tetratricopeptide repeat domain 3)
- BZW1 (basic leucine zipper and W2 domains 1)
- CAMK2D (calcium/calmodulin dependent protein kinase II delta)
- CAPZA2 (capping actin protein of muscle Z-line subunit alpha 2)
- IGFBP5 (insulin like growth factor binding protein 5)
- RPS12 (ribosomal protein S12)
- SPIRE1 (spire type actin nucleation factor 1)
- TMBIM1 (transmembrane BAX inhibitor motif containing 1)
- FNDC3B (fibronectin type III domain containing 3B)
- IER3 (immediate early response 3)
- RPL37 (ribosomal protein L37)
- RPS8 (ribosomal protein S8)
- RPS13 (ribosomal protein S13)
- CALR (calreticulin)
- SERPINB1 (serpin family B member 1)
- CD99 (CD99 molecule (Xg blood group))
- SOD2 (superoxide dismutase 2)
- SRP54 (signal recognition particle 54)
- MYL12A (myosin light chain 12A)
- GFPT1 (glutamine--fructose-6-phosphate transaminase 1)
- RAP1B (RAP1B, member of RAS oncogene family)
- PABPC1 (poly(A) binding protein cytoplasmic 1)
- BIRC6 (baculoviral IAP repeat containing 6)
- UBC (ubiquitin C)
- DDIT4 (DNA damage inducible transcript 4)
- PERP (p53 apoptosis effector related to PMP22)
- CCNY (cyclin Y)
- LOC102724023 (glutamine amidotransferase class 1 domain containing 3B)
- YWHAB (tyrosine 3-monooxygenase/tryptophan 5-monooxygenase activation protein beta)
- NPTX1 (neuronal pentraxin 1)
- MXI1 (MAX interactor 1, dimerization protein)
- WDR45B (WD repeat domain 45B)
- UPP1 (uridine phosphorylase 1)
- SQSTM1 (sequestosome 1)
- EGLN3 (egl-9 family hypoxia inducible factor 3)
- CANX (calnexin)
- FA2H (fatty acid 2-hydroxylase)
- RAB27B (RAB27B, member RAS oncogene family)
- KMT2E (lysine methyltransferase 2E (inactive))
- RPS27A (ribosomal protein S27a)
- HERPUD1 (homocysteine inducible ER protein with ubiquitin like domain 1)
- KCMF1 (potassium channel modulatory factor 1)
